# RPS6KA1 knockdown 96h MCF7

Organism: Homo sapiens
Source: Enrichr library L1000 Kinase and GPCR Perturbations
Set type: genes differentially expressed after knockdown, knockout, mutation or overexpression of the named gene
Resource: https://clue.io/

Up-regulated or higher (300):
ABCG4, ABO, ACACB, ADAM18, ADGRF1, ADIPOQ, ADRA1D, ADRA2C, ADRB3, AFF2, AGPAT4, ALG13, AMBRA1, ANKMY1, ANXA2P2, APEX1, ASCL3, ASH1L, ATP2B3, ATXN7L1, AVPR1B, B9D2, BBS9, BCORL1, BMP6,
BPI, BTN2A3P, BTNL3, C4BPA, CA5BP1, CACNA1B, CACNA1E, CACNA1G, CACNA1I, CCDC106, CCDC144A, CCDC9, CCL23, CCL25, CCNA1, CCNB1IP1, CD209, CD248, CDADC1, CDX4, CEP152, CEP43, CFAP70, CFAP74, CGREF1,
CHD1L, CHRNA4, CNOT2, CNTFR, CNTN1, CRACDL, CRYZ, CSH2, DDX49, DEFB126, DGUOK, DLGAP1, DLX6, DPY19L1P1, DUX4L8, DYNLT3, EED, EFR3B, EIF2B5, EIF3M, ELAC1, EPM2A, ERCC2, ESPN, FAM204A,
FBXW10B, FETUB, FGF21, FGF8, FN3K, FNDC4, FOSL2, FOXD3, FSCN2, GABPA, GABRQ, GALR2, GDNF, GFOD1, GFRA2, GGTLC2, GJA3, GJD2, GLP1R, GLRB, GNAI1, GOLGA6A, GON4L, GOT1, GPR50,
GPT, GPX5, GRIN2C, GSTM5, GUCA1A, H1-5, H2AC15, H2AC18, H4C13, H4C7, HAP1, HCG9, HDAC2, HDAC6, HNF4A, HOXA3, HOXA5, HOXA6, HOXB9, HOXD9, HPR, HS3ST3B1, HTATSF1, IBA57, ID2B,
IFT54, IGLL1, IKZF4, INE1, INSIG1, IQCK, IQSEC3, IRGC, KCNJ9, KCNK5, KCNQ4, KCTD17, KIF25, KIF25-AS1, KLF8, KLHL35, KRT19P2, KRTAP1-3, KRTAP2-4, LAMA1, LCN1, LGI2, LHX5, LINC03124, LOC100130741,
LOC100131532, LOC100287483, LOC100506168, LOC100507424, LOC400084, LOC440792, LRCH1, LRFN4, LRIT1, MACF1, MAFK, MAGEB3, MAP3K19, MAPK4, MASP2, MAU2, MC3R, ME2, MGAT5, MIA2, MRNIP, MRPL44, MT4, MTNR1B, MYEF2,
MYRF, NBR2, NCAPH2, NCOA2, NDOR1, NEURL1, NOS1, NOTCH1, NOTCH3, NOVA2, NPY2R, NRG2, NRXN1, NUDT13, OGDHL, OMP, ONECUT1, OPRK1, OR2F1, OR2H1, OSBPL7, OTUB2, OXT, P2RX3, PACSIN3,
PALM, PAQR6, PCDHA5, PCDHGB6, PDE11A, PDX1, PGAP2, PGK2, PIK3C3, PIN1P1, PLA2G6, POLR3G, POM121L2, PPARD, PPP2R5A, PRDM12, PRDM5, PRKCG, PRO2964, PRR34, PSMB4, PSME3IP1, PSPN, PTEN, RAB2A,
RAB40A, RAB40AL, RAD52, RASGRP2, RBM28, RBMXL2, RBP4, RECQL5, RFX1, RGS12, RPA4, RPIA, RPL3, RPS16, RPS2P45, RPS6KA6, RPS7, RREB1, RRP8, S1PR2, SAFB, SCNN1D, SCTR, SEMG2, SETD4,
SIRPB1, SLC16A8, SLC18A3, SLC24A2, SLC25A17, SLC26A1, SLC2A11, SLC38A12, SLC6A11, SLC6A7, SMIM14, SPP1, SPTBN5, ST8SIA2, TDRD3, TDRKH, TEX11, THAP3, THAP4, TIAM2, TIMM22, TNFRSF14, TOGARAM1, TOPBP1, TPPP,
TRIM48, UAP1, USP7, VEZT, VPREB1, VPS11, VPS53, WDR25, WDR44, WRNIP1, XIAP, YIPF2, ZBTB14, ZBTB17, ZFAND6, ZIM2, ZMAT5, ZNF224, ZNF280B, ZNF35, ZNF518A, ZNF701, ZNF839, ZNRF4, ZXDC

Down-regulated or lower (300):
ACOT9, ADAM11, ADAMTS8, ADRA1A, AFF1, AGFG1, AIPL1, AKAP13, AMPD3, ANK1, ANKRD34C, ANKRD53, AP1S1, ARC, ARHGAP28, ARHGEF26, ARID4B, ARPIN, ASH2L, ASIC4, ATG9A, ATXN3L, B3GNT3, BMP15, BPNT1,
BTD, C13ORF41, C1R, CABP5, CADM4, CAPN10, CARS1, CCAR2, CCDC28B, CCDC33, CCNE2, CCNI, CD101, CDH20, CDH8, CDR2, CELA3A, CELA3B, CEMIP2, CENPB, CEP85, CER1, CHMP4A, CHRM2, CISD1,
CNDP2, CNKSR1, COG7, CPS1-IT1, CRHR2, CRY2, CRYBA1, CRYGA, CSRP1, CTAGE11P, CTDSP1, CXADR, CYP20A1, DEFA6, DIABLO, DNM2, DRG1, EEF1A1, EMC1, EPOR, ETV2, EXOC6B, F10, FAM20B, FBXO40,
FGF2, FGF5, FOXD2, GCN1, GDF3, GINS1, GNL3LP1, GOLGA8G, GORASP1, GP6, GPATCH2L, GPATCH4, GPR135, GPR32, GRIK3, GSC2, H2BC12, HERC3, HIGD1B, HMGB1, HNRNPA1, HPS6, HTR6, HYDIN, IFNA10,
IFNA14, IFNA2, IFNA21, IFNA4, IFNA7, IFT46, IL27RA, ISCA1, ITGB1BP2, ITGB5, JPT2, KCNB2, KCNE1, KCNH1, KCNQ1DN, KEAP1, KMT2D, KRAS, KRT13, KRT8P12, L1CAM, LCMT2, LINC00260, LINC00574, LOC100506469,
LOC441601, LRRC41, LRRC75B, LRRFIP2, M6PR, MAGEB1, MAP3K3, MAP4K2, MAP4K5, MCF2, MCHR1, MCM3AP, MEG3, METTL16, MGAT4B, MISP, MKRN2, MKS1, MLEC, MMP25, MOSPD2, MPP3, MRPL58, MRPS2, MTERF4,
MTMR8, MYBPC2, MYO3A, N4BP2L2-IT2, NAGLU, NDUFS2, NECAP2, NIN, NOP14-AS1, NPPA, NPVF, NSUN7, NTM, NUDT7, NUFIP1, NXPH3, OPN1SW, OR11A1, OR3A2, OR7E156P, OSBP2, OTULINL, P2RY4, PCDHGA11, PGM5,
PHLPP2, PIGQ, PIK3CD, PIP5K1B, PLA2G1B, PLEKHG3, PLLP, PLSCR1, PNLIP, POLDIP3, POLG, POU4F3, PPP1R14D, PRKCD, PRKG1, PRSS1, PSMC3, PSMC4, PSME1, PSORS1C1, PSTPIP1, PTGS2, PXN, RAB3D, RAB4B,
RBMY2FP, REM1, RHOBTB2, RND3, RNF123, RNF41, RPGRIP1, RPL12, RPL32, RPL34, RPL4, RPL7, RPL9, RPS10, RPS13, RPS18, RPS24, RPS6KA1, RPS6KA4, RRP12, RTF1, SCG5, SCIN, SCN11A, SEMA3C,
SGCB, SHPK, SIGLEC5, SIRPG, SLC19A4P, SLC22A2, SLC9A7, SMCP, SMR3A, SNAI1, SNAPC5, SNRNP27, SNRNP40, SNTB2, SOX14, SPACA1, SRD5A1, SRRM1, STAT5B, SUPT6H, SYN3, TAB1, TACR2, TADA3, TAF5L,
TAL1, TAS2R13, TBC1D8, TBR1, TCF3, TCP10L3, TECTA, TEX13A, TFF1, THEMIS2, THRB, TIPRL, TMEM109, TMEM204, TMEM50A, TNFRSF11A, TPI1, TRABD, TRAF2, TRIM14, TRIP4, TRNAU1AP, TTBK2, TTC4, TTTY14,
TUBGCP5, TYRO3, UBE2D1, UBL4A, ULK4, UNC45A, URB2, USH2A, USP39, USP49, UTP3, UTY, VAMP7, VDAC1, WASL, WNT10B, ZER1, ZMYM4, ZNF335, ZNF41, ZNF609, ZNF780B, ZSCAN32, ZSWIM1, ZXDB
